BRD-A10523515_GSK-429286A_HEPG2_24_h_0.12_um
Homo sapiens, Harmonizome dataset LINCS L1000 CMAP Signatures of Differentially Expressed Genes for Small Molecules

Set type: small molecule perturbation
Association: gene-small molecule associations by differential expression of gene following small molecule perturbation
Measurement: gene expression by L1000 assay

Increased expression (41):
EPHB2, SRPX, PFKL, CNOT4, 1060P11.3, ID4, FOXC1, ELN, SGCB, PRKCH, PLPPR1, C21orf91, CADM1, CRYAB, SERPINA3, SCRG1, SORBS2, DDR1, DNM1L, CHI3L2, TMEM97, AGT, KRT19, CES1, ADO,
MAGED1, PIK3R1, AGR2, PTN, IL6R, TNFAIP8, CCDC86, ITM2A, GNAS, KLHL21, UCHL1, CDC42, CLU, ALDH3A1, MBTPS1, COL9A3

Decreased expression (78):
- CLEC2B (C-type lectin domain family 2 member B)
- SULF1 (sulfatase 1)
- MTSS1 (MTSS I-BAR domain containing 1)
- FCGR2C (Fc gamma receptor IIc (gene/pseudogene))
- CCN2 (cellular communication network factor 2)
- TFAP2B (transcription factor AP-2 beta)
- FILIP1L (filamin A interacting protein 1 like)
- SDC4 (syndecan 4)
- TLR4 (toll like receptor 4)
- LOXL2 (lysyl oxidase like 2)
- MACROH2A1 (macroH2A.1 histone)
- TENT4A (terminal nucleotidyltransferase 4A)
- HOXC6 (homeobox C6)
- KRT1 (keratin 1)
- SRRM2 (serine/arginine repetitive matrix 2)
- MS4A4A (membrane spanning 4-domains A4A)
- TAGLN (transgelin)
- PELI1 (pellino E3 ubiquitin protein ligase 1)
- COL11A1 (collagen type XI alpha 1 chain)
- PAPSS2 (3'-phosphoadenosine 5'-phosphosulfate synthase 2)
- VNN1 (vanin 1)
- IL32 (interleukin 32)
- ARHGAP29 (Rho GTPase activating protein 29)
- ECT2 (epithelial cell transforming 2)
- FAP (fibroblast activation protein alpha)
- CD55 (CD55 molecule (Cromer blood group))
- FCGR2B (Fc gamma receptor IIb)
- JUN (Jun proto-oncogene, AP-1 transcription factor subunit)
- HES1 (hes family bHLH transcription factor 1)
- WNT5A (Wnt family member 5A)
- MAFF (MAF bZIP transcription factor F)
- KLF4 (KLF transcription factor 4)
- CD36 (CD36 molecule (CD36 blood group))
- TPM2 (tropomyosin 2)
- NT5E (5'-nucleotidase ecto)
- CXCL14 (C-X-C motif chemokine ligand 14)
- HPCAL1 (hippocalcin like 1)
- HEPH (hephaestin)
- TMPRSS3 (transmembrane serine protease 3)
- HLA-DQA1 (major histocompatibility complex, class II, DQ alpha 1)
- CD40 (CD40 molecule)
- WDR7 (WD repeat domain 7)
- HOXB6 (homeobox B6)
- EGR1 (early growth response 1)
- DHRS2 (dehydrogenase/reductase 2)
- SERPINE1 (serpin family E member 1)
- FBN1 (fibrillin 1)
- COL6A3 (collagen type VI alpha 3 chain)
- IGFBP5 (insulin like growth factor binding protein 5)
- TWIST1 (twist family bHLH transcription factor 1)
- CRABP2 (cellular retinoic acid binding protein 2)
- PLS3 (plastin 3)
- CXCL12 (C-X-C motif chemokine ligand 12)
- EIF5A (eukaryotic translation initiation factor 5A)
- S100A8 (S100 calcium binding protein A8)
- TMEM47 (transmembrane protein 47)
- ANPEP (alanyl aminopeptidase, membrane)
- ASPH (aspartate beta-hydroxylase)
- RBPMS (RNA binding protein, mRNA processing factor)
- IER3 (immediate early response 3)
- ENAH (ENAH actin regulator)
- RGS4 (regulator of G protein signaling 4)
- CCN1 (cellular communication network factor 1)
- RND3 (Rho family GTPase 3)
- S100A9 (S100 calcium binding protein A9)
- ARG1 (arginase 1)
- TCF4 (transcription factor 4)
- THBS2 (thrombospondin 2)
- RCAN2 (regulator of calcineurin 2)
- AOX1 (aldehyde oxidase 1)
- MICAL2 (microtubule associated monooxygenase, calponin and LIM domain containing 2)
- TFRC (transferrin receptor)
- EGLN3 (egl-9 family hypoxia inducible factor 3)
- THBS1 (thrombospondin 1)
- PAWR (pro-apoptotic WT1 regulator)
- FLG (filaggrin)
- VEGFA (vascular endothelial growth factor A)
- TRIM2 (tripartite motif containing 2)
